Set: BRD-K85606544_neratinib_HS578T_24_h_3.33_um
Species: Homo sapiens
Database: Harmonizome dataset LINCS L1000 CMAP Signatures of Differentially Expressed Genes for Small Molecules
Set type: small molecule perturbation
Association: gene-small molecule associations by differential expression of gene following small molecule perturbation
Measurement: gene expression by L1000 assay

Increased expression (52):
SLC7A11, P4HTM, PHYH, TUBB2B, ASPN, XIST, NQO2, PIR, BLVRB, DDIT4, ISG20, TSC22D3, GULP1, H2BC12, NQO1, H2BC5, NCOA1, MAN2B1, TMSB15A, H2BC12L, PYCR1, GATA3, RAP2A, HTATIP2, H2AC6,
MYO6, DUSP22, HMOX1, SEPHS2, CDC42BPA, TWF2, SLC1A4, 1060P11.3, ENPEP, FLOT1, REEP5, DUSP1, CFD, FUT1, SLC1A1, TNNT1, DMTF1, CHAC1, CD44, H2BC8, PIK3R1, BST2, PCK2, TRAPPC6A, STK26,
KRAS, SLC67A1

Decreased expression (76):
ABL1, ADH5, AKR7A2, ARL4C, ASCC3, ASPH, CALD1, CCL20, CCN2, CCNA2, CCND2, CD24, CDC25A, CDC6, CDK1, CEMIP, CENPU, CNN3, CTPS1, CXCL10, CXCL11, DDX3Y, DKK1, DTL, DUOX2,
ENC1, ETS2, FEN1, GBP1, GTPBP8, IFI16, IGFBP7, IL13RA2, KRT17, KRT7, LGR5, LIG1, LSM5, MAD2L1, MAFF, MCM2, MCM3, MCM4, MCM5, MMP7, MYO10, NET1, NPY, NT5E, PCNA,
PLAGL1, PLAT, PLAU, PLOD2, PTGER4, RANBP1, RFC2, RRM1, RRM2, S100A2, SCG2, SERPINE1, SFRP1, SGK1, SPARC, TBX3, TGFBI, THBS1, TLE4, TLR4, TM4SF1, TNFAIP3, TUBA4A, TYMS, USP1,
ZWINT
